Organism: Homo sapiens
Source: Enrichr library LINCS L1000 Chem Pert
Set type: genes differentially expressed after treatment with a drug or compound
Resource: https://clue.io/

Up-regulated or higher (82):
ACKR3, ACTA2, ADI1, AGT, ALDOC, ARHGAP29, ASMTL, BEX1, BNIP3L, CCDC86, CCDC92, CD24, CFD, CITED2, CLU, CYP26B1, DAB2, DDIT4, DDX3Y, DKK3, DNAJC6, EIF1AY, FGFR3, GALC, GATA3,
GJA1, GLRX, GNS, GSTA1, H1-2, H2AC6, H2BC12, H2BC12L, H2BC5, HEPH, HOPX, IFI27, IFI44L, IFI6, IGFBP5, IRF7, ISG15, JCHAIN, KDM5D, LGALS1, LIMCH1, LPCAT1, MAPKAPK2, MEAF6, MGP,
MT1X, MX1, MXRA7, NDNF, NEFH, NTRK2, PALLD, PHACTR2, PLIN2, PTCH1, QPCT, RGCC, RGS5, RHOB, RHOBTB3, RPS4Y1, SEPTIN10, SERPINI1, SH3BGR, SLC7A5, SMAD3, SNX2, SRGN, SUB1, TBX3,
TIMP1, TLR4, TMSB15A, TUFT1, VIM, WFDC1, YWHAZ

Down-regulated or lower (47):
- VCAN (versican)
- SORBS3 (sorbin and SH3 domain containing 3)
- LRIG1 (leucine rich repeats and immunoglobulin like domains 1)
- PYCR1 (pyrroline-5-carboxylate reductase 1)
- PLIN1 (perilipin 1)
- EPCAM (epithelial cell adhesion molecule)
- ICAM3 (intercellular adhesion molecule 3)
- CXCL12 (C-X-C motif chemokine ligand 12)
- HOXC6 (homeobox C6)
- UBE2C (ubiquitin conjugating enzyme E2 C)
- COCH (cochlin)
- FABP5 (fatty acid binding protein 5)
- HOXB7 (homeobox B7)
- MUC4 (mucin 4, cell surface associated)
- PDLIM1 (PDZ and LIM domain 1)
- SERPINA1 (serpin family A member 1)
- SOX11 (SRY-box transcription factor 11)
- IER3 (immediate early response 3)
- HOXB2 (homeobox B2)
- MINDY1 (MINDY lysine 48 deubiquitinase 1)
- RBP1 (retinol binding protein 1)
- CAPN1 (calpain 1)
- PRSS23 (serine protease 23)
- KIF14 (kinesin family member 14)
- POLE2 (DNA polymerase epsilon 2, accessory subunit)
- MUC16 (mucin 16, cell surface associated)
- ALDH1A3 (aldehyde dehydrogenase 1 family member A3)
- GNAS (GNAS complex locus)
- PLK1 (polo like kinase 1)
- ADCY1 (adenylate cyclase 1)
- S100A9 (S100 calcium binding protein A9)
- RNF144A (ring finger protein 144A)
- XIST (X inactive specific transcript)
- ECT2 (epithelial cell transforming 2)
- TFPI2 (tissue factor pathway inhibitor 2)
- DEPTOR (DEP domain containing MTOR interacting protein)
- COL10A1 (collagen type X alpha 1 chain)
- MDK (midkine)
- CD200 (CD200 molecule)
- SFRP1 (secreted frizzled related protein 1)
- MREG (melanoregulin)
- CFLAR (CASP8 and FADD like apoptosis regulator)
- RAP1GAP (RAP1 GTPase activating protein)
- KRT4 (keratin 4)
- JADE2 (jade family PHD finger 2)
- SPDEF (SAM pointed domain containing ETS transcription factor)
- MAL (mal, T cell differentiation protein (MAL blood group))

Gene list: LJP008 MCF7 24H-I-BET-3.33
